lorglumide-6456
Homo sapiens, Harmonizome dataset CMAP Signatures of Differentially Expressed Genes for Small Molecules

Set type: small molecule perturbation
Association: gene-small molecule associations by differential expression of gene following small molecule perturbation
Measurement: gene expression by microarray

Increased expression (98):
LOC392555 SLC66A1 APBA1 SLC30A3 AMELY GLB1L CASP10 DCN SH2D1A SMAD6 OR10H1 CALCA PLCL2 BICDL1 ABI2 COMMD4 COL19A1 TFAP2B FAXDC2 KIF5A NFKBIB SERPINI2 CHRNA6 GUCA2A CFAP74
POPDC3 ACSBG1 GP5 HIPK2 PCSK6 EGFR DICER1 SCN10A JAK2 TULP1 TET3 OPCML PDE4DIP PICK1 KCNMA1 CCR4 WDFY3 SCEL ELOVL2 ONECUT2 CASR PRMT2IP RUNX1 SRRT CPNE7
PLA2G2A ASTN2 ATP6V0A2 SNAPC2 PPY HOXD3 ZNF532 IL1RN DUOX2 MMP3 SNCA TNFAIP3 APLNR TMEM80 MTA1 TBX6 SCNN1B IFNA17 FRMD4A NIPAL3 FKBP10 KRT31 CTNNA2 TGFB2 N4BP2L2-IT2
JHY PRKCQ DNAJC4 GNRH1 HTR1F ATN1 BCL2 FABP3 DPY19L1P1 CSNK1G1 DPT ADORA1 TTLL4 PTAFR NDUFA5 TTC38 TK2 GRIP2 EGR3 TCN1 PDK4 NAA80 NT5M

Decreased expression (97):
NUP42, ZNF204P, EPHA4, SECTM1, MTARC1, HIVEP3, PLEKHO2, NCAM2, ADAM15, SLIT2, PROS1, ZNF552, DSE, VAV1, GNA13, REEP4, CLUHP3, TSPAN1, ANKZF1, CYP26A1, SRPX, PARPBP, BAGE, TBL3, TAF15,
ZNF442, VLDLR, TPST1, ERCC6, PNPLA6, SFRP5, MCC, METTL4, SEMA4A, LHX1, PLCB3, H2AC15, TTC4, ENTPD7, HINFP, CNNM1, ZNF492, EFNA3, RPL23AP32, ATAD5, CORT, GPRIN2, WDR76, LIME1, CXXC4,
CEBPA, EDAR, ZNF675, TRPV1, STK16, SKA1, NT5C, KLC2, MYO1E, NLRX1, MICALL2, P2RY1, SLC2A8, ALG12, ENC1, LYRM9, CRYBB2P1, TMEM254, VCPIP1, DENND4A, PRDM14, ASPN, CRABP1, BCAS1, ATP8B2,
XYLT2, SLC27A6, CNGB3, DYSF, OGFRL1, NFE2L3, ZNF324, EPB41L5, FGF23, BTF3P12, DNAJA4, WLS, PLEKHO1, GPATCH3, EGFL7, NECAP2, LOXL3, ZMAT5, TOPORS, GBP2, CDKL3, CIRSR
